CPC006 MCF7 24H-np-001236-40.0
Homo sapiens, Enrichr library LINCS L1000 Chem Pert

Set type: genes differentially expressed after treatment with a drug or compound
Resource: https://clue.io/

Up-regulated or higher (115):
- ABCB6 (ATP binding cassette subfamily B member 6 (LAN blood group))
- ABI2 (abl interactor 2)
- ADAM28 (ADAM metallopeptidase domain 28)
- ADCYAP1 (adenylate cyclase activating polypeptide 1)
- ADH5 (alcohol dehydrogenase 5 (class III), chi polypeptide)
- AK2 (adenylate kinase 2)
- AKAP13 (A-kinase anchoring protein 13)
- ALDH3B1 (aldehyde dehydrogenase 3 family member B1)
- AMDHD2 (amidohydrolase domain containing 2)
- APOE (apolipoprotein E)
- ARAP2 (ArfGAP with RhoGAP domain, ankyrin repeat and PH domain 2)
- ARHGAP33 (Rho GTPase activating protein 33)
- ARPC3 (actin related protein 2/3 complex subunit 3)
- ASB4 (ankyrin repeat and SOCS box containing 4)
- ATF4 (activating transcription factor 4)
- ATP2B1 (ATPase plasma membrane Ca2+ transporting 1)
- ATP9A (ATPase phospholipid transporting 9A)
- BCL7C (BAF chromatin remodeling complex subunit BCL7C)
- BIN3-IT1 (BIN3 intronic transcript 1)
- BTN3A2 (butyrophilin subfamily 3 member A2)
- C6orf15 (chromosome 6 open reading frame 15)
- CADM4 (cell adhesion molecule 4)
- CAPN9 (calpain 9)
- CARMIL1 (capping protein regulator and myosin 1 linker 1)
- CBFA2T2 (CBFA2/RUNX1 partner transcriptional co-repressor 2)
- CBLL1 (Cbl proto-oncogene like 1)
- CCHCR1 (coiled-coil alpha-helical rod protein 1)
- CCND2 (cyclin D2)
- CD209 (CD209 molecule)
- CDK10 (cyclin dependent kinase 10)
- CELF2 (CUGBP Elav-like family member 2)
- CEP104 (centrosomal protein 104)
- CHAC1 (ChaC glutathione specific gamma-glutamylcyclotransferase 1)
- CHD3 (chromodomain helicase DNA binding protein 3)
- CHD4 (chromodomain helicase DNA binding protein 4)
- CLEC7A (C-type lectin domain containing 7A)
- COL19A1 (collagen type XIX alpha 1 chain)
- COPS8 (COP9 signalosome subunit 8)
- CTDSPL (CTD small phosphatase like)
- CTNNAL1 (catenin alpha like 1)
- CTSL (cathepsin L)
- CYP39A1 (cytochrome P450 family 39 subfamily A member 1)
- DBP (D-box binding PAR bZIP transcription factor)
- DNMT1 (DNA methyltransferase 1)
- DSP (desmoplakin)
- DST (dystonin)
- DUSP22 (dual specificity phosphatase 22)
- DYNC1LI2 (dynein cytoplasmic 1 light intermediate chain 2)
- ECEL1 (endothelin converting enzyme like 1)
- EI24 (EI24 autophagy associated transmembrane protein)
- EIF1AX (eukaryotic translation initiation factor 1A X-linked)
- EIF5A (eukaryotic translation initiation factor 5A)
- ELK4 (ETS transcription factor ELK4)
- FBXO11 (F-box protein 11)
- FOXM1 (forkhead box M1)
- FSD1 (fibronectin type III and SPRY domain containing 1)
- GAR1 (GAR1 ribonucleoprotein)
- GCLC (glutamate-cysteine ligase catalytic subunit)
- GHR (growth hormone receptor)
- GPER1 (G protein-coupled estrogen receptor 1)
- H2BC4 (H2B clustered histone 4)
- H2BC8 (H2B clustered histone 8)
- H3C3 (H3 clustered histone 3)
- HBB (hemoglobin subunit beta)
- HEXA (hexosaminidase subunit alpha)
- HNRNPH2 (heterogeneous nuclear ribonucleoprotein H2)
- HSPH1 (heat shock protein family H (Hsp110) member 1)
- IDUA (alpha-L-iduronidase)
- IGHM (immunoglobulin heavy constant mu)
- IGKC (immunoglobulin kappa constant)
- INTS3 (integrator complex subunit 3)
- ITGB1BP1 (integrin subunit beta 1 binding protein 1)
- JAG2 (jagged canonical Notch ligand 2)
- KBTBD11 (kelch repeat and BTB domain containing 11)
- KHSRP (KH-type splicing regulatory protein)
- KIT (KIT proto-oncogene, receptor tyrosine kinase)
- KRIT1 (KRIT1 ankyrin repeat containing)
- LINC03124 (long independently transcribed non-coding RNA 3124)
- LOC440434
- LSM14A (LSM14A mRNA processing body assembly factor)
- MAP4K5 (mitogen-activated protein kinase kinase kinase kinase 5)
- MAPKBP1 (mitogen-activated protein kinase binding protein 1)
- MARS1 (methionyl-tRNA synthetase 1)
- MELK (maternal embryonic leucine zipper kinase)
- NAXD (NAD(P)HX dehydratase)
- NOTCH1 (notch receptor 1)
- NOTCH2 (notch receptor 2)
- NPAS1 (neuronal PAS domain protein 1)
- NPEPL1 (aminopeptidase like 1)
- NPRL3 (NPR3 like, GATOR1 complex subunit)
- NVL (nuclear VCP like)
- OAT (ornithine aminotransferase)
- ODR4 (odr-4 GPCR localization factor homolog)
- OSBPL7 (oxysterol binding protein like 7)
- PDE4DIP (phosphodiesterase 4D interacting protein)
- PLPBP (pyridoxal phosphate binding protein)
- PNP (purine nucleoside phosphorylase)
- PPP1R14B (protein phosphatase 1 regulatory inhibitor subunit 14B)
- PROS1 (protein S)
- PSRC1 (proline and serine rich coiled-coil 1)
- RAD50 (RAD50 double strand break repair protein)
- RELB (RELB proto-oncogene, NF-kB subunit)
- SOS2 (SOS Ras/Rho guanine nucleotide exchange factor 2)
- SOX11 (SRY-box transcription factor 11)
- SQSTM1 (sequestosome 1)
- STK39 (serine/threonine kinase 39)
- TAF1A (TATA-box binding protein associated factor, RNA polymerase I subunit A)
- TRIM13 (tripartite motif containing 13)
- XK (X-linked Kx blood group antigen, Kell and VPS13A binding protein)
- YME1L1 (YME1 like 1 ATPase)
- ZNF451 (zinc finger protein 451)
- ZNF493 (zinc finger protein 493)
- ZWINT (ZW10 interacting kinetochore protein)
- ZXDB (zinc finger X-linked duplicated B)
- ZXDC (ZXD family zinc finger C)

Down-regulated or lower (71):
- ALOX12 (arachidonate 12-lipoxygenase, 12S type)
- HGFAC (HGF activator)
- ARPP19 (cAMP regulated phosphoprotein 19)
- CLDN7 (claudin 7)
- ARL1 (ARF like GTPase 1)
- GUCY1A2 (guanylate cyclase 1 soluble subunit alpha 2)
- MYL9 (myosin light chain 9)
- CNOT4 (CCR4-NOT transcription complex subunit 4)
- CAT (catalase)
- CBS (cystathionine beta-synthase)
- GIP (gastric inhibitory polypeptide)
- GPX1 (glutathione peroxidase 1)
- FAM149B1 (family with sequence similarity 149 member B1)
- IKBKE (inhibitor of nuclear factor kappa B kinase subunit epsilon)
- FGFR2 (fibroblast growth factor receptor 2)
- GRAMD1C (GRAM domain containing 1C)
- GRIA3 (glutamate ionotropic receptor AMPA type subunit 3)
- ACTB (actin beta)
- ADGRB3 (adhesion G protein-coupled receptor B3)
- ALAD (aminolevulinate dehydratase)
- ACRV1 (acrosomal vesicle protein 1)
- GPX7 (glutathione peroxidase 7)
- ADAM5 (ADAM metallopeptidase domain 5 (pseudogene))
- CD86 (CD86 molecule)
- ALOX12B (arachidonate 12-lipoxygenase, 12R type)
- PARP2 (poly(ADP-ribose) polymerase 2)
- INPP4A (inositol polyphosphate-4-phosphatase type I A)
- ADGRE3 (adhesion G protein-coupled receptor E3)
- ABCF3 (ATP binding cassette subfamily F member 3)
- IL1B (interleukin 1 beta)
- COX5B (cytochrome c oxidase subunit 5B)
- SATB1 (SATB homeobox 1)
- EDEM1 (ER degradation enhancing alpha-mannosidase like protein 1)
- NENF (neudesin neurotrophic factor)
- CCNF (cyclin F)
- EED (embryonic ectoderm development)
- GABRP (gamma-aminobutyric acid type A receptor subunit pi)
- ASTN1 (astrotactin 1)
- FOLH1 (folate hydrolase 1)
- PIP4K2B (phosphatidylinositol-5-phosphate 4-kinase type 2 beta)
- DAXX (death domain associated protein)
- ADH5 (alcohol dehydrogenase 5 (class III), chi polypeptide)
- AMH (anti-Mullerian hormone)
- H3-3B (H3.3 histone B)
- ATP6V1D (ATPase H+ transporting V1 subunit D)
- BCL6 (BCL6 transcription repressor)
- CYP2C9 (cytochrome P450 family 2 subfamily C member 9)
- ELP5 (elongator acetyltransferase complex subunit 5)
- ASPH (aspartate beta-hydroxylase)
- H2AC6 (H2A clustered histone 6)
- DKK3 (dickkopf Wnt signaling pathway inhibitor 3)
- BACH1 (BTB domain and CNC homolog 1)
- FPGS (folylpolyglutamate synthase)
- NOSIP (nitric oxide synthase interacting protein)
- ASF1A (anti-silencing function 1A histone chaperone)
- TRAM2 (translocation associated membrane protein 2)
- TXNL4B (thioredoxin like 4B)
- HMGCS1 (3-hydroxy-3-methylglutaryl-CoA synthase 1)
- CLDN11 (claudin 11)
- CES3 (carboxylesterase 3)
- TIMM17B (translocase of inner mitochondrial membrane 17B)
- FXR1 (FMR1 autosomal homolog 1)
- DPF2 (double PHD fingers 2)
- GNAS (GNAS complex locus)
- NUP210 (nucleoporin 210)
- GP9 (glycoprotein IX platelet)
- ADSS2 (adenylosuccinate synthase 2)
- SLC37A4 (solute carrier family 37 member 4)
- FXYD3 (FXYD domain containing ion transport regulator 3)
- STAT5B (signal transducer and activator of transcription 5B)
- BCAR3 (BCAR3 adaptor protein, NSP family member)
